CUL3
Homo sapiens, Harmonizome dataset LINCS L1000 CMAP CRISPR Knockout Consensus Signatures

cullin 3. This gene encodes a member of the cullin protein family. The encoded protein plays a critical role in the polyubiquitination and subsequent degradation of specific protein substrates as the core component and scaffold protein of an E3 ubiquitin ligase complex. Complexes including the encoded protein may also play a role in late endosome maturation. Mutations in this gene are a cause of type 2E pseudohypoaldosteronism. Alternatively spliced transcript variants encoding multiple isoforms have been observed for this gene. [provided by RefSeq, Mar 2012] (NCBI Entrez Gene Database, 8452)

Link: https://ncbi.nlm.nih.gov/gene/8452
Set type: gene perturbation
Association: gene-gene associations by differential expression of gene A following perturbation of gene B
Measurement: gene expression by L1000 assay

Increased expression (249):
CXCL13, TM4SF1, SFN, IL32, KYNU, AKR1B10, CXCL8, S100A9, IKBKE, FOSL1, AKAP12, LTF, TNFSF10, TXNRD1, CXCL3, TIMM22, HOPX, ALDH1A3, HMOX1, NEDD9, CXCL2, LCK, CD52, KRT6A, PHLDA2,
TRIM16, GPRC5A, KLF9, COTL1, CSTA, CD36, VCAM1, TRAF1, S100A8, SERPINB2, S100P, NAV3, SPRR1B, SLC7A11, S100A2, PI3, RELB, ITK, TNFAIP3, GCH1, ABLIM1, FXYD3, LYPD3, BCL2A1, FABP4,
BIRC3, CSRP3, IL1RN, RAD23B, CD69, CLU, GCLC, ACOT9, POLE2, TPM4, GCLM, CXCL10, ALDH3A1, ADRB2, DNAJA3, GPX2, SERPINB5, F2RL1, RIT1, SMAD3, KRT14, SOD2, LAMC2, BEX3, ARHGEF3,
PNMA1, MICAL2, DUSP14, PEA15, TNFRSF9, KLF4, LYRM4, RHOF, AK4, RPS4Y1, IL7R, ATF3, SLC38A6, CCL20, GPR65, PSMB8, CD59, ALOX5AP, C1S, PTGS2, CHRNA1, ME1, PRAME, MREG, ODC1,
CST7, GLIPR1, GIMAP6, LCP1, CTTN, DCTPP1, TRIM14, CENPU, NOX4, CHI3L2, UCK2, CD2, ABCC1, SLC7A7, SPRR2B, COCH, KLHL21, WWTR1, YRDC, CALML5, ADM, TNIP1, MLLT11, MMP9, RRP15,
CSF2RB, DUSP5, MET, GBP1, ECI2, SAT1, APOBEC3A, KRT17, WT1, NQO2, EMP3, PSMA3, HOXB7, FADD, KRT6B, CD96, LHFPL2, AGT, INHBA, TARP, TNFAIP2, GPER1, HDDC2, HMGCS1, MRPS30,
SCRG1, TNNT1, PIP5K1A, HBD, ALDH1A2, DLEU1, FYB1, NFKBIA, TPD52, GPR137B, GIMAP4, S100A7, GSTO1, ISG20, SLN, TMEM14A, OSTM1, CD55, BAG2, CRTAM, TAP2, NPR3, TDP2, HMGA1, HIRA,
ADAM19, CXCR4, GSTA4, LIF, NXT2, PTHLH, CXCL5, LGALSL, CHIC2, SPRR1A, GZMA, ARL4A, DRAP1, SLC44A4, LGALS2, CARMIL1, BIK, PDLIM2, MIR22HG, NAMPT, KRT81, CTSW, PNO1, PIR, CDKN3,
COG5, NXT1, MYC, GATA6, KRT10, JUNB, FOXO1, NAB1, SPHK1, POSTN, PFKP, SERPINB9, ACP5, CD84, PLEKHF2, NQO1, SKIC8, SERTAD2, TMEM158, RASGRP1, HPGDS, GPR18, ADO, REXO2, HEY1,
DKK1, SLC3A2, ALDH1A1, IER2, NRN1, EIF1AY, TAF9, ADA, HSD11B1, CXCL1, ABHD4, CCNB1, CD48, C1orf115, FABP5, CDR2, PSMB9, ASB13, IL18, EPHA2, GADD45A, HDAC9, EHD1, ACTN1

Decreased expression (250):
BEX1, SPINK1, RGS5, PBX3, IGFBP5, XPO7, SSBP2, TMT1A, OLFM4, PPP1R3C, DTX4, PROM1, MBOAT7, PAN2, BAMBI, SPARC, ITM2C, ADCY1, VTCN1, SELENOP, PDCD4, INSR, C14orf132, WASHC4, ASRGL1,
DHCR24, EPRS1, CDKN1B, TRIM2, SLC35E2B, STC1, IDH2, BHLHE41, DAPK1, ZNF423, WDTC1, BLNK, FADS1, RPS6KA2, MAOA, TM7SF2, ADGRL2, SCPEP1, TPPP3, MEIS1, LDOC1, PRDX2, COL15A1, FTO, SYNE3,
DDAH1, NCAM1, STEAP3, FCGBP, PLLP, GPSM2, KIF1A, H2AC6, ACADVL, NBEA, HMGB3, GOLGA8H, H1-2, SLC24A3, P4HB, CDK5RAP3, DEPTOR, LYN, TFF1, ARG2, FARP1, LSM5, PRODH, L1CAM, AFF1,
PCDH9, CPNE1, PTPRN2, CXCL12, SNRNP200, HSD17B4, PIK3R3, USP22, EPHX1, GLG1, ALDH7A1, TRPM4, GOLM1, XIC, RSRP1, ABAT, SGCG, NPTX2, PAIP2B, CDH1, WNT5B, FAM111A, TXLNA, BSCL2, OPHN1,
LY6E, DDIT4, TFPI2, ADD3, FNBP1L, PEG3, OLFM1, RTN3, EXT1, MKNK2, AOPEP, ADGRG6, ACAD8, MST1, SPRY1, NARF, ISL1, REG1A, NFATC3, TUBB2B, SLC27A3, ENPP2, F3, NASP, HYOU1,
SARAF, PABPC3, DLG3, LMO3, TUBA1A, APOLD1, THYN1, MAGED1, DNAJC6, LDB2, CTBP2, PDE10A, CALCA, POU2AF1, HOXC6, LAMB1, PTPRK, PNMA2, HDLBP, ACAT2, MGP, CPE, PXDN, PEG10, SNAP25,
MXRA8, NLGN4X, CCNL2, PLEKHA5, IPO13, CCNF, ERBB2, PNMA8A, CBX5, FOXN3, ARHGEF4, RRBP1, PELI1, HNRNPA3, CRABP2, ISYNA1, WFS1, TTC39A, FLRT3, BRD8, MEN1, RET, GAS6, CD200, ADGRF5,
CIT, PAPSS1, MSLN, VAMP1, CHGB, IK, TMX4, FABP6, HSPB1, TSPAN13, TECR, CIRBP, NKX2-1, DEFB1, ASS1, PABPC4, VPS51, CHD4, SLC43A3, EHHADH, IMPDH2, TTC3, UFL1, TNS1, CHST1,
HSP90B1, HMGB1, PLCB1, PCCA, SLIT2, SYNE2, NID2, TMEM243, SFRP1, PLAAT1, SERINC5, PPP1R9A, ZMIZ1, PPP1R13B, CYB5R2, LONP2, FAXDC2, ZNF638, RAB2A, TTR, INHBE, GOLGA8A, WLS, MTUS1, HERC1,
ESRP2, LGR4, DPYSL2, JAK1, CRYBG1, TXNIP, RAB5B, PSCA, PDIA4, ARMCX2, FGL1, AURKAIP1, SNX7, ETNPPL, LPCAT1, BRINP1, CAMLG, PPIB, C2CD5, NANOG, TMEM47, APLP2, PTPN13, KCNJ16, SUOX
